# CRCGN013_HEPG2_24H:P22

Organism: Homo sapiens
Source: Harmonizome dataset Carcinogenome Chemical Perturbation Carcinogenicity Signatures
Set type: small molecule perturbation
Association: gene-small molecule perturbation associations by differential expression of gene following small molecule perturbation
Measurement: gene expression by L1000 assay

2,4-dinitrotoluene 4.95 um perturbation at 24 h in HEPG2 (Carcinogenome)

Increased expression (20):
STIMATE, GPER1, RPP38, CHN1, LCN2, RPL39L, MYLK, INPP4B, SNAP25, FRS2, TREM1, HOXA10, MELK, P4HTM, MLLT11, SRC, CYCS, TIAM1, RRS1, CXCL2

Decreased expression (20):
- IARS2 (isoleucyl-tRNA synthetase 2, mitochondrial)
- LDHD (lactate dehydrogenase D)
- LOC124907782 (dual specificity protein phosphatase 22)
- OXA1L (OXA1L mitochondrial inner membrane insertase)
- CCNB2 (cyclin B2)
- CD320 (CD320 molecule)
- PKIG (cAMP-dependent protein kinase inhibitor gamma)
- CNDP2 (carnosine dipeptidase 2)
- KDM3A (lysine demethylase 3A)
- ABCF3 (ATP binding cassette subfamily F member 3)
- NT5DC2 (5'-nucleotidase domain containing 2)
- GNAS (GNAS complex locus)
- DCK (deoxycytidine kinase)
- HSD17B11 (hydroxysteroid 17-beta dehydrogenase 11)
- ADI1 (acireductone dioxygenase 1)
- MRPS2 (mitochondrial ribosomal protein S2)
- EIF5 (eukaryotic translation initiation factor 5)
- PCNA (proliferating cell nuclear antigen)
- EDN1 (endothelin 1)
- ST6GALNAC2 (ST6 N-acetylgalactosaminide alpha-2,6-sialyltransferase 2)
